Set: BRD-K34311178
Species: Homo sapiens
Database: Harmonizome dataset LINCS L1000 CMAP Chemical Perturbation Consensus Signatures
Set type: small molecule perturbation
Association: gene-small molecule associations by differential expression of gene following small molecule perturbation
Measurement: gene expression by L1000 assay

Increased expression (20):
- FOSL1 (FOS like 1, AP-1 transcription factor subunit)
- RASA1 (RAS p21 protein activator 1)
- PTGS2 (prostaglandin-endoperoxide synthase 2)
- DUSP6 (dual specificity phosphatase 6)
- HAS2 (hyaluronan synthase 2)
- HMGA2 (high mobility group AT-hook 2)
- SH2B3 (SH2B adaptor protein 3)
- VEGFC (vascular endothelial growth factor C)
- PLAU (plasminogen activator, urokinase)
- CCND1 (cyclin D1)
- TBX2 (T-box transcription factor 2)
- PLAUR (plasminogen activator, urokinase receptor)
- SLC20A1 (solute carrier family 20 member 1)
- PHLDA2 (pleckstrin homology like domain family A member 2)
- HBEGF (heparin binding EGF like growth factor)
- PHLDA1 (pleckstrin homology like domain family A member 1)
- STEAP1B (STEAP family member 1B)
- DUSP14 (dual specificity phosphatase 14)
- EHD1 (EH domain containing 1)
- IL11 (interleukin 11)

Decreased expression (10):
- CEBPD (CCAAT enhancer binding protein delta)
- GADD45B (growth arrest and DNA damage inducible beta)
- TSC22D3 (TSC22 domain family member 3)
- ATP1B1 (ATPase Na+/K+ transporting subunit beta 1)
- MBNL2 (muscleblind like splicing regulator 2)
- ARID5B (AT-rich interaction domain 5B)
- SESN1 (sestrin 1)
- ZBTB16 (zinc finger and BTB domain containing 16)
- HMMR (hyaluronan mediated motility receptor)
- DEPP1 (DEPP autophagy regulator 1)
